ESD
Homo sapiens, Harmonizome dataset CM4AI KOLF21J CRISPRi Gene Perturbation Atlas

esterase D. This gene encodes a serine hydrolase that belongs to the esterase D family. The encoded enzyme is active toward numerous substrates including O-acetylated sialic acids, and it may be involved in the recycling of sialic acids. This gene is used as a genetic marker for retinoblastoma and Wilson's disease. [provided by RefSeq, Feb 2009] (NCBI Entrez Gene Database, 2098)

Set type: gene perturbation
Association: gene-gene perturbation associations by differential expression of gene A following perturbation of gene B
Measurement: gene expression by RNA-seq

Increased expression (201):
APOH, TGM1, SPHKAP, C11orf87, RAPSN, C7orf57, SPMIP11, MS4A13, FITM1, NPFFR1, KLF1, SLC26A4, OXER1, STAB1, R3HDML, EMCN, AMPD1, STYXL2, C3AR1, RTP3, OLIG1, DUS1L, PAX2, PAX9, KCNJ1,
SIRPB1, AZGP1, CRX, GRXCR2, SLC26A1, ANXA2R, MS4A4E, ASB15, OLIG2, SIGLEC6, CRH, PARP10, ZNF804A, TRPV5, F2, ERAP2, VAMP5, SLC23A3, SPINT3, MFAP5, ADH1A, LGALS4, SOST, HMX1, ALB,
ENPP3, SAA4, SAA2, IL7R, GPR132, ABCA8, HSPA6, ABCC12, OR2T8, ST6GALNAC2, PMIS2, DNAI7, CCDC187, CFAP206, TEX13C, OR52P1, IFT70A, CPNE8-AS1, UTS2, BARX2, PRR18, LRGUK, GPR75, PIGZ, NRN1,
PVRIG, PCDHA2, ZSWIM2, OLAH, CD79A, CBLN3, ULBP1, ZIC4, SCRT1, AWAT2, PDE1B, MIA, RNF113B, LITAFD, ITGAL, TBC1D10C, C2orf66, SCML4, ANKRD61, CRYBB3, AQP6, KCNA6, IL17REL, GP1BB, DUSP28,
TIGIT, BCL2A1, PHOSPHO1, SMIM22, PLA2G4D, SCGB1A1, PRSS54, POU2AF1, ANKS4B, P2RX3, TEX26, TEX29, DRC7, CNGB1, DKK1, SERPINB3, CSF1R, HIGD2B, NOBOX, NT5C1A, RETN, NT5DC2, ITGB3, TBX1, PSG9,
SIRPD, LRRK2, TRADD, KMO, MT1A, MMRN1, ABCD2, KCNJ16, MRGPRX3, FGF16, MFNG, GPD1, KRT40, CIB4, GH1, USP17L7, AMIGO3, ADAMTS19, PTCRA, LPAR5, RBP4, TMPRSS15, ETV7, PGS1, PNMA8B,
HTR6, DGKI, ING5, ADH5, ZNF283, GABPA, DOCK6, PLAC1, ST8SIA6, ANKUB1, PEX13, NXNL2, RDH16, CNTN3, RICTOR, SHROOM1, PCDH12, GRAPL, STRIT1, SGIP1, LIMS2, NDUFA6, RNASE6, ACOT12, C11orf16,
PPIF, ERCC1, DOCK10, OTUD6B, ZNF442, RBX1, IER3, ATG4B, MRPL33, PSMB2, ZNF326, ARHGAP1, METTL5, TJP3, GTPBP8, FBXW10B, LTC4S, SLC36A4, BAD, HCCS, ANKRD13C, FJX1, MTOR, RABEP1, MDM2,
TBCA

Decreased expression (93):
- ANO9 (anoctamin 9)
- ADAM20 (ADAM metallopeptidase domain 20)
- CD53 (CD53 molecule)
- ESD (esterase D)
- PIK3C2G (phosphatidylinositol-4-phosphate 3-kinase catalytic subunit type 2 gamma)
- OR52A5 (olfactory receptor family 52 subfamily A member 5)
- TBC1D26 (TBC1 domain family member 26)
- INHBE (inhibin subunit beta E)
- RPA4 (replication protein A4)
- TNFSF15 (TNF superfamily member 15)
- CD8A (CD8 subunit alpha)
- PEX14 (peroxisomal biogenesis factor 14)
- F7 (coagulation factor VII)
- SHE (Src homology 2 domain containing E)
- GNAT3 (G protein subunit alpha transducin 3)
- C8orf74 (chromosome 8 open reading frame 74)
- CD68 (CD68 molecule)
- RGPD4 (RANBP2 like and GRIP domain containing 4)
- CLDN2 (claudin 2)
- MT2A (metallothionein 2A)
- CFAP157 (cilia and flagella associated protein 157)
- GNGT2 (G protein subunit gamma transducin 2)
- CNR1 (cannabinoid receptor 1)
- KCND1 (potassium voltage-gated channel subfamily D member 1)
- LGSN (lengsin, lens protein with glutamine synthetase domain)
- SERPINB8 (serpin family B member 8)
- RHBDL1 (rhomboid like 1)
- KLK14 (kallikrein related peptidase 14)
- CXCR5 (C-X-C motif chemokine receptor 5)
- SPEGNB (SPEG neighbor)
- GARNL3 (GTPase activating Rap/RanGAP domain like 3)
- KBTBD8 (kelch repeat and BTB domain containing 8)
- ARL8A (ARF like GTPase 8A)
- SRSF5 (serine and arginine rich splicing factor 5)
- B4GALT7 (beta-1,4-galactosyltransferase 7)
- AFG1L (AFG1 like ATPase)
- SMIM18 (small integral membrane protein 18)
- GOLGA7 (golgin A7)
- ZNF778 (zinc finger protein 778)
- AKAP6 (A-kinase anchoring protein 6)
- GJA5 (gap junction protein alpha 5)
- WHAMM (WASP homolog associated with actin, golgi membranes and microtubules)
- SLC4A9 (solute carrier family 4 member 9)
- RAB11FIP4 (RAB11 family interacting protein 4)
- IGF1R (insulin like growth factor 1 receptor)
- CABLES1 (Cdk5 and Abl enzyme substrate 1)
- KCTD15 (potassium channel tetramerization domain containing 15)
- GATAD2B (GATA zinc finger domain containing 2B)
- FOXI3 (forkhead box I3)
- RFFL (ring finger and FYVE like domain containing E3 ubiquitin protein ligase)
- NDUFA3 (NADH:ubiquinone oxidoreductase subunit A3)
- ZNF721 (zinc finger protein 721)
- ELP4 (elongator acetyltransferase complex subunit 4)
- EFNB3 (ephrin B3)
- TIMMDC1 (translocase of inner mitochondrial membrane domain containing 1)
- KIF5B (kinesin family member 5B)
- NFIC (nuclear factor I C)
- DDX19A (DEAD-box helicase 19A)
- CAMK1 (calcium/calmodulin dependent protein kinase I)
- ZXDB (zinc finger X-linked duplicated B)
- PGLYRP1 (peptidoglycan recognition protein 1)
- RCSD1 (RCSD domain containing 1)
- SPDYE1 (speedy/RINGO cell cycle regulator family member E1)
- LZTFL1 (leucine zipper transcription factor like 1)
- IFRD2 (interferon related developmental regulator 2)
- GTF2IRD1 (GTF2I repeat domain containing 1)
- DYNC1LI2 (dynein cytoplasmic 1 light intermediate chain 2)
- ANKDD1B (ankyrin repeat and death domain containing 1B)
- MIX23 (mitochondrial matrix import factor 23)
- SLC24A1 (solute carrier family 24 member 1)
- GMDS (GDP-mannose 4,6-dehydratase)
- HRH3 (histamine receptor H3)
- NOS2 (nitric oxide synthase 2)
- DDX41 (DEAD-box helicase 41)
- FAM178B (family with sequence similarity 178 member B)
- SIGLEC15 (sialic acid binding Ig like lectin 15)
- GABRG1 (gamma-aminobutyric acid type A receptor subunit gamma1)
- SIGLEC10 (sialic acid binding Ig like lectin 10)
- IDUA (alpha-L-iduronidase)
- SLC2A1 (solute carrier family 2 member 1)
- ZFP42 (ZFP42 zinc finger protein)
- CDH8 (cadherin 8)
- CKAP5 (cytoskeleton associated protein 5)
- CLCC1 (chloride channel CLIC like 1)
- ZNF433 (zinc finger protein 433)
- CDK8 (cyclin dependent kinase 8)
- BTD (biotinidase)
- ZDHHC18 (zDHHC palmitoyltransferase 18)
- YBX3 (Y-box binding protein 3)
- MIA3 (MIA SH3 domain ER export factor 3)
- SHROOM4 (shroom family member 4)
- HENMT1 (HEN methyltransferase 1)
- ERVMER34-1 (endogenous retrovirus group MER34 member 1, envelope)
